Silenced gene: KBTBD7
Species: Homo sapiens
Database: CM4AI KOLF21J CRISPRi Gene Perturbation Atlas, Harmonizome

Up-regulated genes (249):
ABCA12, ACBD4, ACER1, ADAT1, ADGB, ADH1A, ADRB3, AGR2, AJM1, AMER3, AMH, ANKRD36C, ANKRD37, ANKRD63, AP5M1, APLF, APOA1, ARHGEF18, ARL14EPL, ARL6IP4, ARMC1, ARMCX5, ASIC5, ASPA, ASPG,
AVPR1B, AZU1, BHLHA9, BNIPL, BRCA1, BTBD19, C11orf96, C19orf38, C1QTNF9, C3orf22, CALHM5, CARNS1, CASS4, CATSPERB, CATSPERE, CCDC169, CCDC184, CCDC78, CCNDBP1, CCR8, CD22, CEBPA, CELF3, CEP57L1, CES2,
CETP, CHEK1, CHRM1, CIMAP1D, CISH, CKM, CMPK1, CPA3, CTTN, CXCL1, CYP4F12, CYS1, CYSLTR1, DAW1, DEK, DGCR6L, DMRTC1B, DMTN, DPPA3, DRD2, DTL, ELF4, ELSPBP1, EMP1, ENTPD3,
ERCC2, ERVH48-1, ERVV-1, ETV7, FAM151A, FAM209A, FAM53A, FBXL12, FFAR2, FLNA, FOLH1, FUT3, GAB4, GALNT12, GDF9, GDPD3, GEMIN6, GGT6, GJA9, GLIPR1L2, GPR149, GPRASP3, GRHL3, GRIA4, GRIN1,
GRM1, H3-5, HCRT, HHLA2, HK3, HORMAD1, HPGD, HRH4, HS3ST3A1, IBTK, IFITM10, IGFL3, IL9R, IMPG2, IRAK3, ITGB7, KCNA6, KCNH3, KCNK5, KCNK9, KCNQ5, KIF27, KRT15, KRTAP9-3, LAMB3,
LCNL1, LKAAEAR1, LONP1, LRCOL1, LRRC15, LYZ, MAGEA4, MAP3K7CL, MC1R, MCHR1, MIP, MS4A4E, MUC7, MUSK, MYG1, MYO19, MYOZ2, NECTIN4, NEU4, NFIB, NHERF4, NNMT, NOX1, NPM2, NR2E1,
NT5C1A, NTN4, NUFIP2, OPALIN, OR52A5, OR52N5, OR56A4, OR5A1, OSGIN1, OTP, P2RX2, PABPC4L, PAX4, PBOV1, PCDHA3, PCDHGA2, PCGF3, PMP2, PNKP, POM121C, POPDC2, POSTN, PPFIA1, PPP1R3G, PRG4,
PRPH2, PRR29, PSCA, PTGS2, PTPA, PTPN20, RFC2, RHEX, RIMS3, RRP36, RSPH10B2, RSPH6A, SAMD3, SCGN, SCN11A, SCN3A, SEC14L3, SELL, SERPINA10, SERPINC1, SFRP5, SFTPD, SGCB, SGTA, SHISA8,
SLC15A5, SLC17A8, SLC22A7, SLC25A31, SLC25A45, SLC30A2, SLC35G6, SLC6A13, SLC6A2, SLC6A20, SOWAHB, SPDEF, SPINK9, SPN, ST6GALNAC2, STMN3, STRA6, SULT1C4, TAS2R50, TBC1D10C, TBL3, TBX22, TDRD10, TFRC, THRB,
TLE7, TMEM179, TMEM198, TMOD4, TMPRSS11D, TNR, TPPP2, TRIM50, TRIM77, TRPM1, TRPV2, TRPV3, TSPAN32, UBE2NL, UBXN7, UGT2A1, UPK3A, UQCC6, WNT8A, XPO5, ZAN, ZC2HC1B, ZFP37, ZNF425
